Pemoline-70 mg/kg in CMC-Rat-Liver-5d
Rattus norvegicus, Enrichr library DrugMatrix

Set type: genes differentially expressed in rat or human cells and tissues after a compound
Resource: https://ntp.niehs.nih.gov/drugmatrix/

Up-regulated or higher (319):
Abca8a, Abcb11, Abcc2, Abcc6, Abhd14b, Acaa1b, Acad8, Acadl, Acadm, Acadvl, Acly, Actl6a, Afg3l2, Ahcy, Aifm1, Akr1c14, Akr1d1, Alb, Anpep, Apoa1, Apoa5, Apoc1, Asgr2, Aspg, Tat,
Atp1b1, Atp5f1c, Atp5mc2, Atp5mc3, Atp5pb, Atp6v1c1, Azgp1, Baat, Babam2, Bckdhb, Bet1, Bri3, Bsg, Bzw1, C18h18orf32, C9, C9h2orf69, Calm2, Cast, Cbr4, Ccdc12, Cd302, Cd36, Cdc42ep4, Cdc50a,
Cdo1, Cebpa, Cfi, Ciao2a, Ciapin1, Cisd1, Cldn3, Clk4, Clpp, Cmbl, Cmc1, Cmpk1, Col18a1, Comt, Cops4, Cops9, Cox14, Cox7b, Cp, Cpb2, Cpq, Crem, Cstb, Ctbs, Cth,
Cxadr, Cyb5a, Cyp1b1, Cyp2a2, Cyp2c11, Cyp2c22, Cyp2c6, Cyp2e1, Cyp3a18, Cyp51, Cyp7a1, Ddc, Dhrs1, Dhtkd1, Dio1, Dmgdh, Uox, Dpyd, Dus1l, Egfr, Eif2s1, Eif2s2, Eif3g, Eif4a1, Emc3,
Enc1, Enpp2, Ephx1, Ethe1, Fabp7, Fads1, Fads2, Fasn, Fbxw11, Fmc1, Fmo5, Ftcd, Furin, Gdf15, Gdi2, Gfm1, Gldc, Gls2, Glyatl2, Gnpnat1, Gpat4, Grhpr, Grpel1, Gsta2, Gsta3,
Haao, Hadh, Hadhb, Herpud1, Hexa, Hoga1, Hpn, Hprt1, Hsd17b2, Hspb8, Iah1, Itm2c, Ivd, Ivns1abp, Jade1, Kansl1l, Kansl2, Kat2b, Khk, Klc4, Klf15, Klf9, Pnp, Klkb1, Lamp1,
Lamtor1, Ldha, Lmbrd1, LOC679725, Lrp1, Lrp11, Lsr, Lurap1l, Macrod1, Mat1a, Mbl1, Mcee, Me1, Mfsd2a, Mgat2, Mgat4b, Mgst1, Mpc1, Mrpl14, Mrpl15, Mrpl17, Mrpl28, Mtch2, Naxd, Naxe,
Ndufa10l1, Ndufa5, Ndufb11, Ndufb8, Nedd4, Nedd8, Nherf1, Nipsnap1, Nit1, Nme1, Npc2, Npm1, Nr0b2, Nr1i2, Nrbp2, Nupr1, Orm1, Otc, P4hb, Pbld1, Pccb, Pcsk6, Pdk1, Pdlim1, Pfdn1,
Pfkfb1, Pgrmc1, Phb2, Pigr, Pigu, Pitpnb, Pkdcc, Plekhf1, Plg, Pmpca, Pmvk, Pnpt1, Polg2, Ppa1, Ppm1a, Ppm1b, Ppp1r3c, Ppp2r1b, Prdx1, Prodh2, Psma6, Psmb3, Psmb7, Psme1, Pttg1ip,
Puf60, Pxmp4, Qprt, Rab11a, Rab29, Rarres2, Rbp1, Rcl1, Retreg1, RGD1565157, RGD1565889, Rheb, Rnf139, Rnf8, Rnls, Rnpep, Rpl10, Rpl39, Rps10, Rps17, Rps19, Rps20, Rps6, Rraga, S100a16,
Samm50, Sar1b, Sc5d, Scp2, Sdhb, Sds, Sec11a, Sec22b, Sec23b, Selenop, Selenow, Serp1, Serpina10, Serpina11, Serpind1, Slc10a1, Slc22a7, Slc25a25, Slc25a33, Slc27a2, Slc2a2, Slc37a4, Slc38a2, Slc38a3, Slco1a1,
Slco2b1, Snx5, Sod1, Spcs3, Spp2, Srsf5, Stmp1, Sumo3, Tbca, Thnsl2, Timcc, Timm23, Tm4sf4, Tmed2, Tmed7, Tmem14c, Tmem205, Tmem256, Tob2, Tor1aip1, Tprg1l, Tram1, Trap1, Trappc6a, Tsku,
Tspan12, Tst, Txn1, Txnip, Ube2b, Ube2g2, Ubr4, UGT1A6, Upb1, Urah, Usp3, Usp5, Vps29, Vtn, Wbp2, Yrdc, Ythdf3, Zfp189, Zfp354a

Down-regulated or lower (281):
Rpl6, Serpina3m, Fgfr2, Ptpn11, Acta2, Tagln2, Osgin1, Os9, Rpsa, Rps8, Rnase4, Agt, Smad5, Cops6, Rps3a, Atf3, Cdh17, Jchain, Tspan31, Ppp4r1, Esd, Sult1a1, LOC120102456, Rbbp7, Irf2bpl,
Zfp36l1, Mxd4, Ankrd13c, Mtarc2, Cxcl9, C2, Sdf2l1, Tubb4b, C3, Fabp1, Sert1, Akr1a1, Cox5a, Tacr1, Nme2, Arg1, Apoa2, Nrep, Glod5, Tcp1, Ibsp, Asic3, Uba2, Atp6ap2, Papss2,
Hmgn1, Churc1, Dnajc9, Ces1c, Ran, Gc, Plpp3, Retsat, Lamp2, Tfrc, Pgam1, Ei24, Fetub, Nipsnap3a, Napa, Ip6k1, Lipc, Sypl1, Adtrp, Ldhal1, Slc39a4, Snrpel1, Cbs, Pon2, Sec11c,
Ttc13, Atp5f1a, Cxcl12, Ssna1, Urod, F10, Pecr, Gk, Apcs, Rpl29, Hal, Cnot10, Pck1, Mgmt, Prelid1, Ttc1, Mpst, Ccl6, Nlgn2, Lman1, Tsc22d1, Gabarap, Cr1l, Pabir1, Smpd1,
Pnrc1, Hspa5, Diaph1, Creld2, Stt3b, Eef1b2, Trpm7, C1qbp, Ninj1, Stac3, Alad, Aldh3a2, Ang, Fcgrt, Marchf6, Lamtor2, Adora3, Btg2, Ndufb7, Gbe1, Shfl, Sigmar1, Tmem97, Hmga2, Gys2,
Tln2, Stmn1, Mgat3, Cyp1a2, Gjb1, Rida, Cd74, Cops2, Tpd52l2, Auh, Pex13, Ugp2, Cxxc5, Pacc1, Ndufv2, Lypla2, Cisd3, Timm10b, Cyp4f6, Phlda3, C13h1orf115, As3mt, LOC364802, Adh1c, Rpl12,
Mrpl30, Clpx, Hsd17b10, Acss2, Prph, Mrpl18, Syvn1, Mrps5, Etfb, Gnmt, Bcap31, Cyp3a23-3a1, Chst10, Pts, Hao2, Rcbtb2, Slc25a30, Tmem135, Ints13, Tmem150a, Vegfa, C4bpb, Oaf, Gckr, Sdf4,
Timm8a1, Tpt1, Vps51, Atp5f1d, Glul, Ndufb10, Fth1, Hsd17b6, Uqcrh, Fos, Kcna2, Son, Mrps30, Gstm1, Isca2, Rps11, Hacl1, Asgr1, Havcr1, Slc6a13, Ttn, Med1, Jun, Pcbp1, G0s2,
Stard10, Cdh1, Hspe1, Aox1, Tmem176a, Vdac3, Map2k5, SULT1C1, Manf, Ephx2, Hrg, Sts, Hibadh, Gadd45a, Itih3, Ghdc, Tmem183a, Pdia3, RT1-Da, Nr1h3, Ndufb5, Rdh7, RGD1564906, St3gal6, Depp1,
Csrp1, Vrk3, Ndufa3, Insig2, Psma5, Pgap6, Fbxo9, Cfl1, Popdc2, Serpina3n, Mpnd, HSD3B, Secisbp2l, Gucy1b2, Pon1, Pxmp2, Fyttd1, Ca3, Reep6, Snw1, Atp5mf, Amfr, Clta, Papola, A2m,
Perp, Mrps35, Psenen, Klf6, Chpt1, Cyp3a9, Rnf130, Mrpl27, Mif, LOC120101643, Abhd8, Rbis, Kank1, Inhbe, Ccdc47, Hp, Id2, Banf1, Trappc1, Nfe2l2, Ccdc80, Micos10, Tgoln2, Enpp3, Rack1,
Nfib, Nptxr, Sult1e1, Aadat, Sult2a1, Akr7a3
